Organism: Homo sapiens
Source: Harmonizome dataset CM4AI KOLF21J CRISPRi Gene Perturbation Atlas
Set type: gene perturbation
Association: gene-gene perturbation associations by differential expression of gene A following perturbation of gene B
Measurement: gene expression by RNA-seq

Increased expression (326):
RNF185, EML5, MEAK7, CACNA2D2, ZNF79, ABHD13, FBXO43, ZNF709, CREB3L1, GIT2, NUDT8, ABHD11, DGCR6L, ZBED8L, GPSM3, MIGA1, DUS4L, KIF25, SLFN12, GCNA, ZNF264, FKBP14, EIF2B1, GCC1, CPEB3,
LNPEP, TMEM240, ATXN7L2, TAS2R30, ZNF467, RHBDL2, ZDHHC18, SERPINE1, SMN2, PPFIA2, ELF4, EPPIN, ZNF668, ZNF284, ABCC8, INHBE, EQTN, SLC5A9, PIGQ, CILP2, CHRNE, AJUBA, HPCAL1, LRRTM3, STAM2,
FAM3D, SMARCD1, USF1, WDR55, TDRD5, ZFAT, KAT8, CANT1, GLRA2, ZNF454, CR2, MROH6, DPPA4, ZNF347, GMNC, HIPK4, NPIPA7, GPR108, FREM3, ADAMTSL3, PKMYT1, AP1M1, LRRC55, PEX16, KCNJ3,
CHTF18, SULT1A1, KSR2, SIGLEC7, ESRRB, EFNA1, MORN2, KIAA0408, TAL2, CA2, SLC43A2, LIPI, CATSPERQ, ALDOB, CNEP1R1, FKBPL, DPY19L2, CC2D1B, ALX1, CADM4, ZNF224, TMEM106A, DNAAF1, DPP3, PKD2L1,
FOXN4, MUSTN1, DECR2, GIPC2, NFIX, JCAD, SPMIP6, SMIM47, SPMIP8, LOC124902694, H4C16, H2AC7, INSYN2B, ECRG4, CFAP418, H2BC21, PLAAT4, NAA80, SEPTIN4, RETREG1, MINDY1, USP40, TTC23L, CXCL14, CKM,
COL6A6, CD48, FAM78A, SLC25A18, PYDC1, SERTAD1, VIT, TUBA3D, IFIT2, IFIT3, DDX60L, FOXD3, SCRG1, PRSS12, S1PR2, MUL1, ABHD14B, CCND3, AMOT, PILRA, PYROXD1, TMEM115, CNTRL, ARFIP1, ATP2B2,
PIWIL4, MYOF, MOB3A, ZNF776, HBQ1, PLEKHA6, TMEM229B, CMTR2, KMO, PLAT, OR56A3, EFCAB6, TNXB, NRL, NRM, F12, MCTS1, KLF9, WDR47, ZSCAN18, WFDC8, SLC52A3, CD55, GABRR1, SNX32,
APLNR, CYP8B1, C4orf51, PRKG2, FOXO1, TMEM154, FOSB, CEACAM19, CMTM1, KCNC3, HS3ST1, ZHX2, NEK5, CCDC51, TMCC3, FNDC8, RHPN1, FIGNL2, CLDND2, DDHD2, HSPA4L, CDH26, THRA, AIF1, NPTXR,
GLDC, NMBR, ZNF383, INSL3, ADGRL4, AMER1, DAGLB, ESPNL, CPN1, PYY, ADAM15, DAW1, IFFO1, OR2F1, ZNF140, FOS, LIN7A, DOCK2, PCBP4, PCM1, FAHD2B, KCNV2, GADD45B, MESP1, ITGB8,
SLC4A5, DBR1, SCNN1D, TMTC2, LMX1B, TULP1, ABCA5, NFE2, APCDD1, MSRB1, C5orf47, NLRP12, WDR24, ITIH4, GALNT2, POPDC3, PRCD, RNF31, TSNARE1, SGMS2, FAM110C, TMEM8B, ZNF488, CLVS2, BIVM,
ARHGEF25, DCLRE1A, ZNF35, ATAD3C, ARID5A, SPON1, NPB, CTSH, RPL31, PRSS27, PFKFB4, TOR2A, RUMY1, TMEM184A, KLHL26, TCF19, PAQR4, ADM2, MAPK8IP2, ZBED6, CD83, COL5A1, ALDH8A1, FGF14, PURA,
PAQR5, BLVRB, MYO1G, APCDD1L, PEX11B, SPR, MFNG, TBXAS1, BRAF, PLXNA2, CHP2, ADAM21, FOXO4, SGSH, TRMT10A, RPS6KL1, FLNC, CERS1, DUSP12, SLC3A1, MCAT, PLAUR, HEXIM2, ARMCX6, ENTPD2,
HEXA, PAFAH2, ATRIP, PHC2, COL28A1, DUS1L, TBC1D2, DHRS4, ZIC1, BIK, CAPN7, ZNHIT3, WHR1, ERLEC1, HAPSTR1, TXNDC17, AP3B1, PDGFD, SSR3, RBPMS, ELP5, TMEM97, TBC1D4, CDKL1, PCED1B,
ZSCAN21

Decreased expression (96):
UTP3, GOT1, PPP4R4, GSPT2, BCR, CHODL, UFD1, PPIL3, ZFP14, ZFAND4, GRIN2D, ATRN, CCSER1, KCNMB2, SPRY2, HEPH, GAP43, CPSF6, SMURF2, FBXL12, CMTR1, GID4, PPP2R5A, SLC35B3, PALD1,
UBXN2B, EARS2, RBMX2, CPNE4, POP1, EIF2B4, KHDRBS1, COL4A1, ECT2, TSGA10, RAB18, TTC39B, CEP295, MREG, APLF, DDR1, HIF1AN, NACC2, PBK, ENTPD1, RAB29, SOD2, CLUH, GFER, RLIG1,
DENND1B, MARCHF7, DAAM1, MORN4, MARS2, RIMKLA, ELP3, PLRG1, SLC17A5, LHFPL6, RCOR2, FHDC1, NAA20, TOP2A, ZNF561, DHRS7, GRPEL1, LANCL2, PDE10A, ALDH2, STARD9, ADAMTS8, FAM241B, CSF2RA, DUSP22,
EDNRA, PCYT1A, GPATCH2, PAIP2B, DSEL, PSME4, RASGEF1B, SETD4, PTGR1, SCGB3A2, MSRA, LPCAT1, YLPM1, VPS72, DGKB, ME1, KRR1, BCL11B, GRM8, RBM6, ATG3

Gene list: ANAPC2
anaphase promoting complex subunit 2. A large protein complex, termed the anaphase-promoting complex (APC), or the cyclosome, promotes metaphase-anaphase transition by ubiquitinating its specific substrates such as mitotic cyclins and anaphase inhibitor, which are subsequently degraded by the 26S proteasome. Biochemical studies have shown that the vertebrate APC contains eight subunits. The composition of the APC is highly conserved in organisms from yeast to humans. The product of this gene is a component of the complex and shares sequence similarity with a recently identified family of proteins called cullins, which may also be involved in ubiquitin-mediated degradation. [provided by RefSeq, Jul 2008] (NCBI Entrez Gene Database, 29882)
